# VAV2

Organism: Homo sapiens
Source: Harmonizome dataset CM4AI KOLF21J CRISPRi Gene Perturbation Atlas
Set type: gene perturbation
Association: gene-gene perturbation associations by differential expression of gene A following perturbation of gene B
Measurement: gene expression by RNA-seq

vav 2 guanine nucleotide exchange factor. VAV2 is the second member of the VAV guanine nucleotide exchange factor family of oncogenes. Unlike VAV1, which is expressed exclusively in hematopoietic cells, VAV2 transcripts were found in most tissues. Alternatively spliced transcript variants encoding different isoforms have been found for this gene. [provided by RefSeq, Aug 2008] (NCBI Entrez Gene Database, 7410)

Increased expression (251):
NTRK1, CSMD3, PDE7B, BAHCC1, HSD17B2, SLC4A9, CYP2C8, HES4, PHYHIPL, S100Z, PARP15, MAPK8IP2, FGF16, MMP3, TMEM233, ALDOB, TAFA3, GOLGA8H, LINC02268, B3GNT8, AGTR1, SPINK13, UTS2B, ENTHD1, VWA5B2,
HGF, AKR7L, KREMEN2, RTN4IP1, CHRNG, CHRND, SLC22A11, SYCP2, CFHR3, MYT1L, SIX3, COL20A1, STKLD1, NLRP10, SLC6A3, ADAMTS9, CD68, FSCN3, PPBP, BHLHE40, HADHB, HIBADH, PAX9, GPR20, TRIM74,
C6orf58, ASB12, MED15, GJA10, PTGER1, CYP2E1, PCDHB8, TMEM151A, OR2B2, DEGS2, C1orf146, TM4SF20, RRAD, OR10A6, SIRT2, TNS1-AS1, CGAS, ELFN2, OTOA, YIPF1, MCHR2, AVPR1A, GPR35, VN1R1, LDB3,
HTRA4, RHCG, CBLIF, MARCHF10, RTL5, IRF2-DT, CSP2, H2BK1, LOC124904542, H4C12, MYMK, H2AC19, CPHXL, H3C15, ODAPH, EXOC1L, SLC2A2, RSPH4A, ABCC11, C1orf162, ZIC4, UROC1, CATSPER3, TNFRSF19, ZNF436,
COX7A1, LIPK, PVRIG, ISCA1, TBX22, NPFF, TMEM179, EXOC3L1, XKR3, MYL10, ABO, ARL14EPL, LTB, DLK2, PRG4, OR2D3, C7orf57, ATP2B3, CDSN, ZNF99, CD28, HLA-DOB, FSHR, SIRPD, KRTAP5-10,
NCAPH2, HRCT1, SOWAHD, CNTF, PRF1, FGR, TSPAN32, PPEF2, POU3F2, HTR1B, CARD6, ABHD1, DMTN, OR1B1, CELA2B, IL1A, DYDC1, DSC1, NOX1, MRPS15, FRZB, CYP2A6, CDHR5, LRRIQ3, SLC6A13,
OLFML1, HSPA1L, EMP1, SLC9B1, CLEC18C, CEBPA, CST7, CST9, POF1B, TNR, SPATA45, BTNL2, C11orf16, TMEM89, EVPL, SMCO3, CYP4B1, CCR10, CFB, STRC, GPR78, GBX1, OR14A2, NMUR1, OIT3,
OVCH1, OC90, LEMD1, WNT8B, CRYGB, TAS2R13, PRDM13, ZAP70, GRP, UFSP1, GGN, VTCN1, FTL, CLCNKA, LRRC38, C1orf105, CALY, PIK3R6, ADM5, LAMP3, FSTL3, MT1M, TGM3, SLC22A5, GPR17,
STOML3, SHISA3, MEIS1, MSANTD1, SPMIP2, TRAPPC5, SOCS1, PTPRA, RHNO1, SLC3A2, HIF3A, DERA, GOLGA6L7, CDC37L1, EQTN, TATDN2, DNAJC28, DPYS, EEF1AKMT1, PCTP, ARHGEF10, ESYT1, IFT22, OXA1L, KAZN,
TCEA1, FBLL1, HTR1F, LHFPL1, GABRP, PGM2, GLRX2, PPP2R1A, PLIN5, PRRC2B, OSCP1, VRTN, PHF14, IER5, ABHD14B, DHX16, PODXL2, SEH1L, DNAJB4, EPM2AIP1, R3HCC1, NUMB, RAP1B, USP19, EEF1A1,
POFUT1

Decreased expression (110):
- CNGB3 (cyclic nucleotide gated channel subunit beta 3)
- ARPIN (actin related protein 2/3 complex inhibitor)
- BEST1 (bestrophin 1)
- ULBP3 (UL16 binding protein 3)
- C6orf163 (chromosome 6 open reading frame 163)
- SLC5A9 (solute carrier family 5 member 9)
- DHFR2 (dihydrofolate reductase 2)
- CDC42EP5 (CDC42 effector protein 5)
- TINCR (TINCR ubiquitin domain containing)
- NOL3 (nucleolar protein 3)
- SFTPB (surfactant protein B)
- ZSCAN20 (zinc finger and SCAN domain containing 20)
- BMP8B (bone morphogenetic protein 8b)
- CYP26A1 (cytochrome P450 family 26 subfamily A member 1)
- EIF3L (eukaryotic translation initiation factor 3 subunit L)
- PPP1R3E (protein phosphatase 1 regulatory subunit 3E)
- VPS39 (VPS39 subunit of HOPS complex)
- TCF3 (transcription factor 3)
- NOXRED1 (NADP dependent oxidoreductase domain containing 1)
- LTBR (lymphotoxin beta receptor)
- IL23A (interleukin 23 subunit alpha)
- SPAG6 (sperm associated antigen 6)
- HIRIP3 (HIRA interacting protein 3)
- CIZ1 (CDKN1A interacting zinc finger protein 1)
- MBLAC1 (metallo-beta-lactamase domain containing 1)
- SPINK1 (serine peptidase inhibitor Kazal type 1)
- CFAP157 (cilia and flagella associated protein 157)
- BGN (biglycan)
- HPS6 (HPS6 biogenesis of lysosomal organelles complex 2 subunit 3)
- LEKR1 (leucine, glutamate and lysine rich 1)
- DNAL4 (dynein axonemal light chain 4)
- SPAG4 (sperm associated antigen 4)
- OAF (out at first homolog)
- RABEP1 (rabaptin, RAB GTPase binding effector protein 1)
- PRKCE (protein kinase C epsilon)
- GRB7 (growth factor receptor bound protein 7)
- MEOX2 (mesenchyme homeobox 2)
- DNAI1 (dynein axonemal intermediate chain 1)
- CPNE5 (copine 5)
- TMPRSS11E (transmembrane serine protease 11E)
- PDE6G (phosphodiesterase 6G)
- TXLNB (taxilin beta)
- TEX46 (testis expressed 46)
- DNAAF19 (dynein axonemal assembly factor 19)
- PCDHGB7 (protocadherin gamma subfamily B, 7)
- MFSD6L (major facilitator superfamily domain containing 6 like)
- OR9Q1 (olfactory receptor family 9 subfamily Q member 1)
- TTYH1 (tweety family member 1)
- BAIAP2L2 (BAR/IMD domain containing adaptor protein 2 like 2)
- SVOPL (SVOP like)
- POLE3 (DNA polymerase epsilon 3, accessory subunit)
- HCLS1 (hematopoietic cell-specific Lyn substrate 1)
- ECH1 (enoyl-CoA hydratase 1)
- MUC4 (mucin 4, cell surface associated)
- KLK7 (kallikrein related peptidase 7)
- HSD17B1 (hydroxysteroid 17-beta dehydrogenase 1)
- ST6GAL2 (ST6 beta-galactoside alpha-2,6-sialyltransferase 2)
- ZIM3 (zinc finger imprinted 3)
- OR3A2 (olfactory receptor family 3 subfamily A member 2)
- LAMP5 (lysosome associated membrane protein 5)
- C5AR1 (complement C5a receptor 1)
- MXD3 (MAX dimerization protein 3)
- ABCG8 (ATP binding cassette subfamily G member 8)
- PDGFB (platelet derived growth factor subunit B)
- GTF2H2C (GTF2H2 family member C)
- CELSR2 (cadherin EGF LAG seven-pass G-type receptor 2)
- PRKD3 (protein kinase D3)
- CACTIN (cactin, spliceosome C complex subunit)
- RASGEF1C (RasGEF domain family member 1C)
- ANKS3 (ankyrin repeat and sterile alpha motif domain containing 3)
- ANGPT4 (angiopoietin 4)
- C11orf42 (chromosome 11 open reading frame 42)
- CALHM6 (calcium homeostasis modulator family member 6)
- PDGFA (platelet derived growth factor subunit A)
- NSUN4 (NOP2/Sun RNA methyltransferase 4)
- KATNAL2 (katanin catalytic subunit A1 like 2)
- RFK (riboflavin kinase)
- CEP97 (centrosomal protein 97)
- RASL10B (RAS like family 10 member B)
- TCEAL9 (transcription elongation factor A like 9)
- ATXN7L3 (ataxin 7 like 3)
- RNF187 (ring finger protein 187)
- ZIC2 (Zic family zinc finger 2)
- SPIN2B (spindlin family member 2B)
- TMPO (thymopoietin)
- DAPK2 (death associated protein kinase 2)
- BLOC1S6 (biogenesis of lysosomal organelles complex 1 subunit 6)
- GAL3ST4 (galactose-3-O-sulfotransferase 4)
- DGKE (diacylglycerol kinase epsilon)
- LIN7B (lin-7 cell polarity scaffold B)
- JPH2 (junctophilin 2)
- DCAF11 (DDB1 and CUL4 associated factor 11)
- FN1 (fibronectin 1)
- GPR161 (G protein-coupled receptor 161)
- VAV3 (vav guanine nucleotide exchange factor 3)
- SOD3 (superoxide dismutase 3)
- HIBCH (3-hydroxyisobutyryl-CoA hydrolase)
- CYSTM1 (cysteine rich transmembrane module containing 1)
- CHD2 (chromodomain helicase DNA binding protein 2)
- NSMAF (neutral sphingomyelinase activation associated factor)
- HERC3 (HECT and RLD domain containing E3 ubiquitin protein ligase 3)
- HS6ST3 (heparan sulfate 6-O-sulfotransferase 3)
- MITF (melanocyte inducing transcription factor)
- BMP7 (bone morphogenetic protein 7)
- CRABP1 (cellular retinoic acid binding protein 1)
- RNF217 (ring finger protein 217)
- UQCRC1 (ubiquinol-cytochrome c reductase core protein 1)
- ZNF684 (zinc finger protein 684)
- ARMC9 (armadillo repeat containing 9)
- SLC35E1 (solute carrier family 35 member E1)
